Organism: Rattus norvegicus
Source: Enrichr library DrugMatrix
Set type: genes differentially expressed in rat or human cells and tissues after a compound
Resource: https://ntp.niehs.nih.gov/drugmatrix/

Up-regulated or higher (312):
Comt Cp Rps8 Etnk1 Ndufa10l1 Psmb3 Angel2 Rnpep Eif4a1 Rps5 Sdhb Arid2 Cisd3 Tst Pts Lzts2 Egf Sertad1 Slc9a3 C1h9orf85 Manba Dynll1 Rpl10a Pck1 Hspa8
Osgin1 Cyp2e1 Tmed9 Usp3 Ppp1cc Ndfip1 Slco1a8 Tmem150a Ldhd G0s2 Tmem51 Eif2s1 Ewsr1 Ap2m1 Adra1b Chmp5 Cycs Itm2c Farp2 Spp1 Btf3l4 Aqp4 Txnip Jade1 Cops4
Apoe Mgst1 Etfb Copz1 Cpt1a Rps15 Slc38a2 Rsl1d1 Fhl1 Akap17a Git1 Fahd2a Alad Gstt3 RGD1564906 Cnn3 Mcrip2 Tnip1 Zfp638 Arl1 Trip10 Acaa1b Nupr1 Prodh1 Gar1
Ppp1cb Nedd4 Haao Trpc4ap Sptbn1 Trpm7 Gramd1b Rhcg Dab2ip Acox1 Fh Bckdhb Ndufb7 Cdv3l1 Tns1 Slc6a18 Rock2 Mgat4b Eef1b2 Hmgb1 Slc25a30 Ilk Rida Slc3a1 Cx3cl1
Cldn3 Clpp Msl2 Smad4 Rela Rpl10 Csde1 Fmo3 Nr3c2 Itpa Tram1 Atp5po Slc25a3 Rpl32 Prkd3 Rps19 Hspa2 Adam15 Snn Rangrf Nnt Hnmt Ubqln1 Sparc Rbm10
Jtb Rab6a Gclm Enpep Calm3 Ephx2 Gnb1 Taldo1 Rheb Acss2 Kcna2 Uso1 LOC685548 Bola1 Spcs3 Lmbrd1 Upb1 Ndufa3 Serping1 Fbxw5 Chchd3 Atp5mc1 C17h6orf62-ps1 Rbm8a Ece1
Pnp Acta2 Slc25a4 Cdc50b Id3 Nlgn2 Eci3 Gadd45a Nat8f3 Srsf5 Rpl12 Ppp2ca Aspg Pdia3 Samm50 Baz1b Nit2 Crat Nop53 Npm1 Tff3 Lrp2 Usp2 Rps17 Oxr1
Cyp51 Acad8 Nedd8 Fahd1 Spop Pyroxd2 Vim Csad Ggh Amfr Rpl29 Egln1 Tollip Hmgn1 Prdx2 RGD1561181 Psmd2 Ivns1abp Atp1b1 C1h11orf58 Tgoln2 Acy1 Unc50 Abcb6 Eef1g
Rbm39 Tle5 Khk Thnsl2 Rnaset2 H1f0 Hdip1 Hmgn3 Pgam1 Slc22a2 Xpo7 Eif3h Cubn Nsun2 Zfp469 Nsa2 Mrpl18 Hnrnpk Zfp36l2 Chdh Bkgd Nudt4 Aadat Sae1 Acadm
Cyp4a8 Yrdc Rab29 Arhgap39 Clcnka Sult1a1 Ldha Tgm2 Smad5 Swi5 Fkbp5 Ppp1r1a Lrpap1 Ythdf3 Cryab Rps3a Dhrs1 Retsat Odc1 Slc2a5 Popdc2 Ybx1 Wbp1l Tsn Abhd14a
Ndufv2 Snrpel1 RT1-Da Nrbp2 Fmc1 Ccdc47 Kctd9 Pc Ldhb Cox17 Agxt2 Ostf1 Acyp1 Spp2 Rpl6 Hnrnpm Mrpl27 Uqcrh Klc4 Aldh6a1 Tcp1 Slc7a7 Tpt1 Ces1c Anpep
Herpud1 Isyna1 Nme1 Rpl39 Calm2 Prss8 Tmlhe Rraga Epcam Eif5b-ps1 Ybx3 Itgb1 Mrfap1 Ndel1 Bex3 Mast4 Sult1c2a Tm9sf2 Mesd Mgp Rack1 Anapc2 Sumo3 Cox7b Nsmce2
Pbld1 Akr1b1 Mtarc2 Atp5mf Nherf1 Unc93b1 Dpp4 Ephx1 Cox7a2l Fmo1 Gss Cdh1

Down-regulated or lower (288):
Abhd17c Acadl Acot9 Acsl4 Acsm2 Adi1 Adnp Adora3 Auh Agtrap Aifm1 Akr1a1 Akr7a3 Ankmy2 Ankrd13c Apcs Arf4 Arl2bp Arl8b Asic3 Aspa Atp5f1c Atp5f1d Atp5mc2 Atp5mc3
Atp6v0e2 Atp6v1a Atp6v1f Atrnl1 Axin1 Babam2 Banf1 Bdh2 Bola3 Bsg Btbd1 Btf3 Bzw1 C18h18orf32 C1galt1c1 C1qbp Ca2 Calb1 Calml4 Camk1 Capn15 Ccl6 Cd63 Cd74 Cdc50a
Cfl1 Chst10 Cib1 Cisd1 Cln6 Clpx Cltrn Cmbl Cnpy3 Coa4 Commd8 Coprs Cotl1 Cox14 Cox19 Cpeb4 Cstb Ctsf Cul3 Cxcl16 Cxxc5 Dcxr Ddc Dmgdh Dnaaf9
Dnaja2 Dnpep Dohh Dpp7 Dpys Dram2 Dusp2 Dusp7 Dync1i2 Eln Emc3 Ermp1 Espn Ethe1 Fbxo9 Fndc3a Fth1 Fundc1 Fuom Fxyd2 G3bp2 G6pc1 Gadd45gip1 Gatm Gbe1
Gc Gclc Gdi2 Glod5 Glyatl2 Gpm6a Gpx3 Grhpr Gspt1 Gsta3 Gstp1 Hadh Hao2 HIAT1 HIST1H4B Hmga2 Hprt1 Hrg Hspe1 Ibsp Igfbp5 Immt Inhbe Kgd4 Kif3b
Kifap3 Kifc1 Kmo Kmt5a Krt7 L3hypdh Lage3 Lamp2 Lamtor2 Laptm4b Ldhal1 LOC100910973 LOC302085 LOC690109 Ltbp4 Lyplal1 Maf Marchf6 Marcks Mdh2 Mgat1 Mgat3 Micos10 Mmp2 Mpc1
Mpnd Mrpl16 Mrpl32 Mrpl41 Mrpl43 Mrpl53 Mrpl9 Mrps12 Mrps23 Mrps33 Mrps5 Mrps7 Msrb1 Mtx2 Myadm Ndrg1 Ndufa5 Ndufb11 Ndufb8 Ndufs7 Nme2 Nptxr Nrep Nsmaf Pabir1
Pacc1 Palm2akap2 Papss1 Pcbp1 Pecr Perp Pfdn1 Pfdn5 Pgcka1 Pgk1 Pklr Plac8 Plbd2 Plin3 Pnrc1 Pole4 Polr2g Prc1 Prkra Prpsap2 Psat1 Psma6 Psme1 Psph Rab5if
Rarres2 Rbbp7 Rbis Rbp1 Rdh16 RGD1563521 RGD1565157 Rhoc Rnasek Rnf10 Rnf128 Rnf5 Rpl23 Rps10 Rps20 Rps6 Rrp7a Rtl8a Rufy1 S100a16 Sars1 Sc5d Sccpdh Scn4a Scnm1
Scoc Sdcbp Sdhd Selenof Selenop Selenow Serf2 Sert1 Skic8 Slc22a1 Slc22a12 Slc22a18 Slc29a3 Slc40a1 Slc4a4 Slc7a12 Snrpb Snw1 Snx3 Srsf11 Ssna1 Ssr2 St3gal6 Sub1 Tacr1
Tagln Tagln2 Tardbp Tceal8 Timm23 Tmem126a Tmem147 Tmem183a Tmem205 Tmem256 Tnc Tpm2 Trappc1 Tsc22d4 Tsen34 Tspan3 Ttc1 Tuba1b Tubb4b Txn1 Tyrobp Uba2 Ube2f Ube2z Ubl3
Ubxn6 Ugdh UGT1A6 Umod Uqcc2 Uqcrc2 Vegfa Vps29 Vps51 Wbp2 Yipf1 Zfand6 Zfp644

Gene set: Cadmium Acetate-167 mg/kg in Water-Rat-Kidney-1d
